LJP008 HEPG2 24H-CTB-0.37
Homo sapiens, Enrichr library LINCS L1000 Chem Pert

Set type: genes differentially expressed after treatment with a drug or compound
Resource: https://clue.io/

Up-regulated or higher (43):
TUBA1A, FKBP1B, NLRP2, GALC, EPB41L3, DEPP1, CHAC1, VCAN, CES1, SRPX, TGFBR3, FBXL12, STS, VGLL1, UCHL1, GAS1, PTN, DAXX, GCNT3, KRT7, ADAMTS5, G0S2, GATA3, TUBB2A, OLFM4,
SPP1, AKAP12, MYBL1, SERPINB9, MID1, KRT19, AGTR1, NPY1R, GABRP, PLAAT3, CYP4B1, DPP4, DCN, GULP1, NEFH, MX1, TBX3, ADO

Down-regulated or lower (20):
- ABCG1 (ATP binding cassette subfamily G member 1)
- CLCA2 (chloride channel accessory 2)
- DNAJB6 (DnaJ heat shock protein family (Hsp40) member B6)
- EIF4G1 (eukaryotic translation initiation factor 4 gamma 1)
- H1-0 (H1.0 linker histone)
- HMG20B (high mobility group 20B)
- ID3 (inhibitor of DNA binding 3)
- KRT6A (keratin 6A)
- LIMCH1 (LIM and calponin homology domains 1)
- MAP4K4 (mitogen-activated protein kinase kinase kinase kinase 4)
- PTPRN2 (protein tyrosine phosphatase receptor type N2)
- S100A2 (S100 calcium binding protein A2)
- SCGB2A1 (secretoglobin family 2A member 1)
- SDC2 (syndecan 2)
- SERPINA1 (serpin family A member 1)
- SERPINE2 (serpin family E member 2)
- SPRR1B (small proline rich protein 1B)
- TCFL5 (transcription factor like 5)
- TNS3 (tensin 3)
- TPM4 (tropomyosin 4)
